Organism: Homo sapiens
Source: Enrichr library LINCS L1000 Chem Pert Consensus Sigs
Set type: genes differentially expressed after treatment with a drug or compound
Resource: https://maayanlab.cloud/sigcom-lincs/#/Download

Up-regulated or higher (250):
NPTX2 IL17RB CDC42EP4 IL1RAP COL4A5 VSNL1 SLC7A11 AFP LEF1 CHL1 NPY MAB21L2 STK38L LRRN3 AQP3 GSTT1 MRPS30 ZMIZ1 SCN3A DSG3 NELL2 PCGF3 ARPP19 SELENOP PI3
TNC REG3A MUC2 NCKAP1 DLG5 CHGB ADI1 FST ABHD2 TMEM267 AGT DLK1 WT1 KLK6 CRABP2 STMN2 LPCAT1 HEATR1 EIF1AY ARID1A HEPH CD99 CXCL14 COL9A2 CAMKK2
AVL9 REG1A SCG2 ADGRG2 FERMT1 AOC1 CLDN1 JUNB CDC45 TM4SF1 MOXD1 RUFY3 EGR3 PCSK1 PNOC FAM169A SLC38A1 ITGAV CCN1 SLCO3A1 ADGRL3 CRABP1 MXRA5 NFKB2 NINJ1
HSPA8 KLK10 LAMC2 GAP43 NDP KRT7 ARHGEF3 TOP2A NCOR2 CRYBG1 CCL20 TUBB2B ZFP36L2 PAK3 LRIG1 LGR5 NEFH TMEM14A MMP10 DERA S100A14 LMO3 DDX3Y CANT1 MX1
SPINK4 TCF7 STK26 PELI1 FCGBP MMP3 RNF128 SPOCK2 VEGFA NSG1 IGFBP5 CLTB FANCL MCCC2 CX3CR1 DSC3 DAAM1 KLK8 MSLN NRCAM TENT5A CLCA1 RUBCNL KLK11 CDKN2A
CBX1 ASNS HMGB2 EFR3A TFF3 SUN1 SKP2 CCNI ATP10B PDPN TXNDC9 GOLPH3 TIMP1 ZNF185 KLK5 CHN2 RIMS3 TGFBI EPHX2 PARP2 SCRG1 SEMA3C CNR1 SMPDL3A POSTN
P3H2 ZBED2 DNAJC12 PRMT3 TSPAN6 XPO1 FKBP10 KRT17 EPHB2 PCP4 NEBL GLS NUP210 SCD GPA33 ABAT CDK5RAP3 SMAD1 LAMB3 ANP32B CDK6 ADGRG1 GALNT6 BHLHE40 PRUNE2
CPE UGT2B17 LBH TES SYT1 FBXO2 FKBP9 CD320 SF3B4 XBP1 ITGB4 NFATC3 MYO1D DEFA6 CEMIP BCAM RBMS1 ATP2B1 ASS1 RORA DEK SPOCK1 TRIM29 PGGHG GFAP
GAS2 SNAP25 BCAT1 CEACAM5 GPR37 PRPF4 IL27RA GAL CYP1A1 SYBU ADORA2B PGBD5 EMP1 PTN ROBO1 RPS4Y1 CDC42EP3 FABP1 SPEN RNF19B REG1B MUC16 ABLIM1 KDM5D IGFBP2
EGLN3 SLC2A1 MKNK1 LGR4 CHODL SHMT2 COL9A1 COL16A1 SORL1 FGFBP1 RELB GRIA2 PKP3 RGCC SERPINF1 IFIT1 PLEKHB1 PROX1 CYP1B1 ST6GALNAC5 NDRG1 MRPS16 REL GREB1 DEFA5

Down-regulated or lower (243):
ABCA8, ABHD4, ACSM3, ADD3, ADH1B, ADH1C, ADIPOQ, ADIRF, ADM, AHSP, AK4, ALAS2, ALCAM, ALPL, ANKMY2, ANO1, ANXA10, ANXA3, APMAP, AQP1, ARG1, ARHGEF9, ARL3, ATP5MF, BDNF,
BEX1, BLNK, BMP4, BPI, C5, CA2, CAMP, CAVIN2, CBR3, CD36, CD40, CD52, CD58, CEACAM8, CFD, CFH, CIDEA, CILP, CITED2, CLC, CLEC2B, CLEC3B, CPM, CRISP3, CRP,
CSF2RB, CST1, CST7, CTSC, CTSS, CXCL12, CXCL9, CYBB, DCN, DEFA4, DEFB1, DGLUCY, DHDDS, DKK1, DNAJA3, DPT, DYNLT1, ECM2, EHF, EIF5A, ELANE, ELOB, EMC3, EMCN, ENO3,
FABP4, FAM162A, FBN1, FCGR3B, FCN1, FHL1, FIS1, FMO1, FSTL1, G0S2, GBE1, GLRX, GLRX5, GNG11, GPR137B, GPX1, GPX3, GRB14, GSTP1, GUCY1A1, GZMA, GZMH, GZMK, HABP2, HBB,
HBD, HDGFL3, HMGCS2, HNRNPL, HP, HSBP1, ID1, IDE, IDH2, IDO1, IL6ST, ITGA6, ITGAE, JCHAIN, JMJD6, KANK2, KIT, KLF2, KLF9, KLRB1, LAPTM4B, LDHB, LEPR, LIMA1, LMO2,
LPL, LRRC17, LSM1, LTF, LXN, LY96, LYPLA1, LYZ, MAFB, MAGEA3, MAGEA6, MAN1A2, MAP1LC3B, MECOM, MFAP3L, MGAM, MGLL, MGST3, MMD, MMP8, MNAT1, MPC1, MPO, MS4A3, MSX1,
MTCL1, MYH10, MYLIP, NDN, NDUFA3, NDUFB1, NFKBIE, NKG7, NNMT, NPL, NR1H3, NRP1, OLFM4, ORM1, PDGFRL, PDP1, PDPK1, PHLDA1, PIP4K2B, PJA2, PLA2G15, PLAAT3, PLBD1, PLEK, PLIN1,
PLIN2, POLR2I, PPP1R13B, PPP1R1A, PRG2, PRKACB, PRKAR2B, PROM1, PSMB3, PTGIS, RAB11FIP1, RCN2, RECK, REEP5, RER1, RHOBTB1, RNF167, RPS27L, RRAGD, S100A12, S100A7, S100A8, S100A9, S100P, SAT1,
SCYL3, SEC11A, SEC14L1, SGK1, SKAP2, SLAMF7, SLC17A5, SLC37A4, SLC3A1, SLC4A1, SLPI, SNRPD2, SNX3, SORBS1, SRGN, STOM, STT3A, TACSTD2, TAL1, TESC, TFPI, TIMM8B, TM9SF2, TMEM47, TMEM50B,
TMT1A, TNIP1, TPM2, TPP2, TXNIP, UBL5, UGCG, UPK1A, UQCRH, VEGFC, VIM, VNN1, XPNPEP1, YPEL5, ZNF586, ZNF587, ZNF91, ZSCAN18

Set: SA-1921816
